# FGF2

Organism: Homo sapiens
Source: Harmonizome dataset LINCS L1000 CMAP CRISPR Knockout Consensus Signatures
Set type: gene perturbation
Association: gene-gene associations by differential expression of gene A following perturbation of gene B
Measurement: gene expression by L1000 assay

fibroblast growth factor 2 (basic). The protein encoded by this gene is a member of the fibroblast growth factor (FGF) family. FGF family members bind heparin and possess broad mitogenic and angiogenic activities. This protein has been implicated in diverse biological processes, such as limb and nervous system development, wound healing, and tumor growth. The mRNA for this gene contains multiple polyadenylation sites, and is alternatively translated from non-AUG (CUG) and AUG initiation codons, resulting in five different isoforms with distinct properties. The CUG-initiated isoforms are localized in the nucleus and are responsible for the intracrine effect, whereas, the AUG-initiated form is mostly cytosolic and is responsible for the paracrine and autocrine effects of this FGF. [provided by RefSeq, Jul 2008] (NCBI Entrez Gene Database, 2247)

Increased expression (250):
XIC, AMDHD2, CXCL14, STK10, NVL, BST2, SLPI, SCGB2A1, KRT14, S100A7, IFITM2, IFIT1, IFITM3, AQP3, DEFB1, IFITM1, ANXA6, XPO7, SERPINB2, PIP5K1B, S100A2, NQO2, QPRT, ACTA2, PODXL,
CX3CR1, KRT17, PEG10, FLRT3, IMPA2, MNAT1, SCGB2A2, RB1, GPC3, FST, SLC1A1, PDZK1, GALNT6, JCHAIN, OXA1L, LYPD1, IFI27, BPHL, CGA, PLAT, CDCA4, KRT5, OGDHL, DEGS1, UBE2E3,
CALML3, LGALS2, ALDH1A2, DKK1, PCSK1N, PI3, GAS2, GOT1, BAMBI, MAL, SCUBE2, GSTM3, SIX1, IFI44, SLC47A1, ISG15, COL3A1, HLA-DPA1, STYXL1, SCNN1A, COL4A5, DNMT3B, PRPF4, KCTD12, SKIC8,
POSTN, FMO1, VNN1, CPVL, PAK1, GLO1, CASP7, NID1, SERPINI1, CHMP6, PUDP, LIMA1, LRRC17, RNASEH2A, LGALS3BP, HOPX, CYTL1, ECI2, AAMDC, VCAN, OXTR, DENND2B, CD74, ELOVL4, NHS,
IL2RG, HS2ST1, LCN2, ZNF185, SLC25A6, SLC2A10, CHST15, KCNAB2, MMP11, POFUT1, DSP, TAF10, SNHG32, MEF2A, PSME1, ZIC1, PDZK1IP1, C1QTNF3, DHRS2, SDC1, PCCB, THBS2, MYH10, OAZ1, DUSP22,
IER2, OLFML3, WFDC2, FRZB, ELF3, TJP2, P2RX4, SRPX, PACSIN2, KRT10, DIPK1A, GRWD1, ANPEP, C5orf15, PPP1CA, CARHSP1, PIGP, ALG8, ATP1A1, IFIT5, TACSTD2, MOCS2, DCN, CRABP2, DMTF1,
RGS4, THBS1, RPS5, SPARC, HLA-DRA, DMD, ADI1, LAMA2, PDGFRA, ARG1, SNAP25, SPTSSA, PHTF2, LPAR6, RCN2, PIP5K1A, TMEM45A, FAAP100, ACSF2, SMAD6, GUK1, HLA-DRB1, MGMT, BBOX1, FXYD2,
SNAP23, RAB4A, MRPL17, EMX2, IFI35, PLIN3, WIPI1, CIRBP, ITGAL, TMT1A, GLT8D2, STEAP1, COA3, BCAT1, LGALS1, ATP11B, COL16A1, GPR65, IFI30, HPRT1, TIMP3, CASP1, KRT15, PTGES, UBE2NL,
REEP1, WIPF1, ADA, CHST12, ATXN1, IL1RAP, B4GALT5, LAMP5, TRAPPC3, EIF3F, MICB, SPRY4, SCGB1D2, RUNX1, ARF1, TYRP1, GMDS, RXRA, SNCA, SERPINB3, CNIH3, TFPI2, RPN2, SERPINB6, KLK7,
POGLUT2, DLD, GALNT11, IL10RB, ITM2A, SUB1, SSR4, PCYOX1L, SLC31A1, AFP, HTRA1, PRMT5, FBXO2, FOLR1, RAD23B, ACADM, F2RL1, BDH2, PSMB9, PSMD10, POLR3D, GTF2H4, SLC22A4, FCN1, HEY1

Decreased expression (248):
RPS4Y1, TGFBI, RNASE1, CHI3L1, EIF1AY, CD163, PPP1R13B, FIS1, KDM5D, SCD, MT1M, GLUL, MAP7, C1QB, MMP12, MAOA, ZMYM2, IRS2, ALDH1A1, AREG, PLCB4, DDX3Y, GRIA2, MMP9, CXCL13,
CD38, PCDH9, EREG, F13A1, SLC12A2, IGFBP5, CCL18, PLTP, NUP58, SORBS2, HMGB1, VSIG4, ZBTB38, TPD52L1, TGM2, CD209, EPHX1, PLOD2, C1QA, SCD5, LMO3, MS4A4A, EFNB2, TFF3, DYNC1LI2,
VEGFA, CCP110, CPM, CTSZ, CPA3, BHLHE41, PLA2G7, KLF9, TLCD3A, ZBTB16, ACSL1, NRCAM, DDR2, KCNN3, PRKAR2B, INSM1, RUBCNL, PCDH17, GALNT12, SAP30, CCNB1, CHI3L2, HHEX, DPYSL3, CNOT4,
IPO13, RABEP2, ASPH, ACKR3, RELB, OPHN1, HSPH1, TPSAB1, IL13RA2, MAF, SIK1, STEAP3, GALC, CD320, PMP22, SLCO1B3, MCF2L, PDE8B, PLXND1, TG, CEACAM5, SLC30A1, TNC, INSR, ADIRF,
MINK1, ALDH2, GPNMB, PFKFB3, MT1X, ADAMDEC1, HSPA1A, PCP4, EIF5A, DDIT3, GRB7, ST18, CYP1B1, TCF4, CHN1, ST14, PNISR, TCF7, ENTREP1, CKS2, STX4, CD40, RASA4, CDH17, RNF6,
TSPYL5, SLC38A1, FADS1, SDC3, LRP8, SNRNP70, CTNNAL1, CRABP1, MGP, ACKR1, ARID1A, TMEM158, RSRC2, TMEM176B, MARCO, SYBU, LGR5, CD44, HIRA, NNMT, SDC2, SPTBN1, GALNT7, CYBB, ZBTB18,
ADAM9, UPF3A, ITGA7, G0S2, NEBL, CFD, WDTC1, AZGP1, CCL19, FUCA1, LMNA, DCSTAMP, FKBP5, DLX5, GPX2, CYP1A2, MS4A6A, MAPKAPK5, CHGB, SLC16A1, NFASC, ATP1A2, NFATC1, SRSF10, LCK,
SNX13, HAUS2, NAA15, KRT81, FPR3, BEX1, PBX1, CLIP3, STC1, GABRB1, MYH11, PER2, TSPAN5, P2RY14, RIMS3, KBTBD2, MFHAS1, C1R, NCAM1, ATP8B1, SLC24A3, RTN1, DAAM2, CNR1, KCNK3,
INSL3, ALDH3A1, MS4A3, RDH5, VWF, CP, APOD, MCM7, HSD17B6, CEACAM6, CYP27B1, HSPB7, HGSNAT, ICA1, FXYD6, MTUS1, TRPS1, USP47, ZFP36L2, IL7R, WSB1, ZCCHC2, BASP1, LBH, NEK2,
SNTB2, MAGEA3, DSC2, ZNF12, RNF19B, NUPR1, MED13, ELOVL5, SMARCC2, DNAJC2, H2AX, DIP2A, DUSP8, PRTN3, ASXL2, CBX5, CRMP1, BTG1, H1-0, PTP4A2, QPCT, RND3, DIXDC1

Link: https://ncbi.nlm.nih.gov/gene/2247
